# GABBR1 knockdown 96h HA1E

Organism: Homo sapiens
Source: Enrichr library L1000 Kinase and GPCR Perturbations
Set type: genes differentially expressed after knockdown, knockout, mutation or overexpression of the named gene
Resource: https://clue.io/

Up-regulated or higher (300):
CDC25C, FUT7, ZBTB7A, CCL20, PTGFR, SLC16A8, RHOQ, CGGBP1, ZNF33B, ACSM1, KIF25, PHLPP2, POLR3K, SNRPD3, KHK, P2RX7, RBMXL2, SEPHS1, GM2A, SIX5, ZC3H7A, MGLL, ABCG4, SND1, ACBD3,
PTGIS, TLE1, PANK4, CYLC2, ST7, FBXL18, LOC100287483, AARSD1, PARVB, CELA2B, MUC6, LPP, CANT1, CDON, HOOK2, WNT1, APOC1, IL19, RBPJ, FUT4, HAL, ZBTB43, PRPS1L1, DNAJC24, SEC14L5,
ADAT1, CYP2A7P1, LDHAL6B, RSPH14, CYLC1, NAT8B, NDUFA2, RPL7, GPR132, GCM1, PIGN, TYRP1, SRRT, CDC42EP2, RXRG, FASN, WDR19, ASAH1, MTFR1, KLF7, DDX1, SLC25A46, IPO5, CR1, TMEM147,
BAIAP2L2, NPY2R, TEDAR, NAA15, MMP15, TUSC3, ANGPTL3, IDE, UBE2I, KPLCE, TACR1, SRRM2, MXI1, HADH, KATNIP, CLPS, FHL5, PPP4R2, GNAO1, MYOM1, OGFOD3, FLJ20712, THOC2, IFT54, CFAP46,
RAB3GAP1, EXOC5, MAS1, GATC, TNFRSF10D, HNRNPH2, EVI5, ESRRA, PDE1C, BCOR, DUSP14, HHLA2, FSTL4, CKS1B, L3MBTL1, ABCD4, GAD2, NDST2, BFSP2, SYNPO2L, PPP2CB, MSC, RPS17, RRP8, PIK3CG,
ASCL3, BLTP2, OTUD4, SH3BGR, LOC100130741, HAT1, PURA, PRUNE1, PARD6A, SSNA1, ATP6AP2, PTTG3P, ABCA11P, SLC7A6, KRT9, WWC3, CRYZL1, CCDC69, FLT1, DYRK1A, VPS13A, SUGP1, CEP162, EIF3M, SLC39A9,
TAOK3, FOXO4, TRAF3, MPI, CSHL1, ADSL, GMEB1, CCS, SLCO1A2, VSX1, AGGF1, SNX2, PPP6R3, UGDH, NPC1, FZD9, MAN2A1, SRR, GH2, KLRA1P, RPS6, PPP2R3B, XPC, ACACB, RLBP1,
PHLDB1, ZNF480, AP3B1, RNF208, STAM2, ZFHX2, BST1, SHCBP1L, CSH1, FBXO40, RNF8, STAB2, TTC21B, GRN, CPSF4, STMN1, DHX8, PCSK1N, RADX, FGF6, UGT2B17, RPGRIP1, GUF1, PCDHA2, COTL1,
UBB, RALGDS, HRH2, KLHL29, FOXL1, TTC12, LLPH, PDLIM4, MC5R, CACNG5, ZNF35, WDR91, FZR1, ERICH1, CYP2U1, ARMH3, CMTR1, GAPDHS, AMN, THRB, EXTL2, KRR1, ANGPT2, SEMA3D, UNC5C,
KIAA0509, PICALM, HCN4, PDYN, AKAP8, MMP13, CYP2B7P, ERBB3, ZFPL1, PPP1R13B, STUB1, MYL12A, CLN8, NCKAP1, CNTNAP3B, MARK4, TMSB10, NAT1, USP8, KXD1, FGF22, ZNF79, KCNG1, B4GALT1, ZC2HC1C,
TAS2R13, HNF1B, DCAF1, NEK4, MIA2, PTPN21, CXCL3, B4GALT3, CPEB1, UBA6, PCDHA10, LARGE1, MRPL58, KATNB1, RAB35, TEX14, BAMBI, COX6A2, RPS15, COQ4, PDK3, ARL1, CD96, TAPT1, RNF32,
WDR45B, GEMIN7, ASIC3, NKX2-5, CDA, MXD3, SLC1A7, BRD2, MEGF6, CACNB1, WDR70, EIF3D, ABCC9, CSNK1E, ARHGAP5, B9D1, CALCR, PPFIA4, ACSF2, PRL, RASSF4, GML, PTGES, PCDH12, RTEL1

Down-regulated or lower (300):
AARS1, ABCB6, ABCC4, ABCC8, ACTG2, ADAM9, ADAMTS13, ADI1, ADM, ADRA1D, AFDN-DT, AKAP6, AMIGO2, ANKZF1, AP5S1, APEX1, APIP, APLNR, ATAD3A, ATP11B, AVEN, BMP3, BNC1, BPTF, BRS3,
CACNG4, CAPN2, CAT, CC2D1A, CCAR2, CCN1, CCN2, CCNB1, CD177, CD68, CD9, CDC25B, CDH7, CDK14, CDK17, CHD9, CLASP1, CLCA2, CLDN9, COL3A1, CPE, CPS1-IT1, CRABP2, CRB1, CRCP,
CSTPP1, CTCF, CYCS, CYP2C19, CYP2C8, CYP2R1, DAO, DBF4B, DCBLD2, DDX47, DENND2A, DERA, DHX30, DIS3, DISC1, DNAJA4, DNAJC17, DNASE1L1, DNTTIP2, DOK2, E4F1, EDN1, ELP6, EMILIN1, ENGASE,
ERCC3, EVPL, EXOSC2, FAM168A, FAM8A1, FANCA, FCHSD2, FGFR2, FILIP1L, FKBP4, FLAD1, FLRT2, FOSL2, FOXE1, FOXM1, FRYL, GBX2, GCDH, GID8, GLA, GLP1R, GNAT2, GPATCH4, GPM6B, GPR161,
GRHL2, GRIK3, GTF2F1, H2AX, H2BC6, HCRT, HIC1, HLCS, HOXA3, HTR1F, IFNA10, IFNA2, IGH, IL16, IL36R, INO80B, ITPA, JADE2, JAK3, JUN, KCNJ10, KIF5A, KLF8, KLHL1, KMT2D,
LCAT, LINC01711, LINC01963, LOC100294145, LOC100507424, LOC145678, LOC647070, LOC92249, LPCAT3, LRRC75B, MAFB, MAP7, MAZ, MBTD1, MEAF6, MKI67, MMP11, MMP7, MRC2, MRPL13, MRPL28, MRPL52, MT1X, MTCL2, MTMR8,
MTNR1B, MTSS2, MYH14, MYO1F, MYO5A, NABP2, NCAM2, NDUFA13, NDUFA9, NDUFV2, NELFE, NKX2-8, NOVA2, NPAP1, NQO2, NT5C, NXN, OAZ3, OBSCN, OCM2, OR2H2, OSGIN1, OXCT1, PAIP1, PCNA,
PCYT1A, PDS5B, PDZRN4, PEX1, PIGC, PITPNA, PKD1, PLEKHM1, PLEKHM2, PLXNC1, PMS2P2, PMS2P3, POLR2J4, POLR3D, POLR3E, POLRMT, POM121, POP1, POU3F2, PPIB, PPP4R4, PRB1, PRMT2IP, PROC, PRR13,
PRR34, PTPRK, PXDN, PXN, QPCTL, RAB40A, RAD17, RAD51AP1, RAP1GAP, RBM48, RBPJL, RECQL5, RFTN1, RGCC, RHBG, RIC3, RMDN3, RND3, RNF2, ROS1, RPL14, RPL35A, RPS13, RRM2, RSPH6A,
RTL8A, SCARA3, SCGB1D2, SCGB2A1, SCN1B, SDC1, SDF4, SEMA6C, SENP7, SERPINF2, SETD1B, SFRP5, SFTPA2, SHC1, SINHCAF, SKIL, SLA, SLC10A3, SLC38A1, SLC67A2, SLC6A16, SLCO3A1, SLITRK2, SMAD2, SND1-IT1,
SNTG2, SORBS3, SOX2, SPRR3, SSTR1, ST6GAL1, ST8SIA2, STK25, STK3, STMN3, SUZ12, SYNC, SYNJ1, TAF6L, TAGLN, TAOK1, TAP2, TFAP2C, TIMP1, TLE5, TNFAIP2, TRAP1, TRIL, TRIM27, TTLL1,
TTLL5, TTPA, TWNK, UBE3A, UBL4A, UNC45A, UTP25, VANGL1, VPS13B, VPS28, WDR43, WT1-AS, ZBTB39, ZFP36L2, ZNF148, ZNF174, ZNF253, ZNF3, ZNF324, ZNF335, ZNF668, ZNF692, ZNF778, ZNF814, ZWINT
